# PSG1

Organism: Homo sapiens
Source: Harmonizome dataset LINCS L1000 CMAP CRISPR Knockout Consensus Signatures
Set type: gene perturbation
Association: gene-gene associations by differential expression of gene A following perturbation of gene B
Measurement: gene expression by L1000 assay

pregnancy specific beta-1-glycoprotein 1. The human placenta is a multihormonal endocrine organ that produces hormones, enzymes, and other molecules that support fetal survival and development. Pregnancy-specific beta-1-glycoprotein (PSBG, PSG) is a major product of the syncytiotrophoblast, reaching concentrations of 100 to 290 mg/l at term in the serum of pregnant women (Horne et al., 1976 [PubMed 971765]). PSG is a member of the immunoglobulin (Ig) superfamily (Watanabe and Chou, 1988 [PubMed 3257488]; Streydio et al., 1988 [PubMed 3260773]).[supplied by OMIM, Oct 2009] (NCBI Entrez Gene Database, 5669)

Increased expression (249):
MAP7, GNAS, SSBP2, KRT16, HACD1, PERP, COG7, NFATC3, S100A9, TACSTD2, TENT5A, TM4SF1, AMDHD2, SPRR1B, KLF4, CRABP2, CALML3, CRISP3, S100A8, UXT, DSP, RRS1, CXADR, CITED2, KRT6A,
SPATS2L, NPR3, CA2, TPD52L1, S100A7, SERPINB2, POSTN, MAGEA3, SGK1, KLK5, MAGEA12, PEG10, CSTA, EMX2, SMPDL3A, LGALS2, CD59, CD34, KRT6B, CEACAM1, KRT17, EPCAM, CEACAM6, CLEC2B, KRT14,
CTSC, S100A10, IFI44L, ZDHHC6, BBOX1, ATP6V1D, QPCT, DCLRE1C, CLCA4, ZNF750, SPRR1A, LAPTM4B, ZDHHC11, TARBP1, RALB, CXCL10, CD55, DSC2, CD40, KLK7, CAPRIN1, SPINK5, CLCA2, ID2, ADM,
PCOLCE2, DSG1, RFTN1, PGAM1, LY6D, RHOBTB3, CRCT1, NPEPL1, GABRP, ATP5F1C, CADM1, EXOC5, FKBP1A, DUSP1, CHAC1, KRT15, SELENOP, CALML5, MARCKS, FAM30A, ESRP1, STAM, KLF6, RHCG, PFKP,
RPL10, SPINK2, CCNG1, GASK1B, SLC27A2, AHCYL1, FOLR1, RBMS1, KRT81, KRT5, MGAM, KYNU, RANBP9, GARS1, CD79B, SYCP2, GNA13, ELL2, CEACAM8, H2BC5, NMD3, EHF, ZFP36, SCEL, MAGEA1,
PRPF18, OXA1L, S100A2, SERPINB3, CCNB1IP1, RAN, HBD, KRT1, PPP2CB, CHPT1, LRP2, VLDLR, FGFR1, SLC38A1, HS2ST1, TMEM185B, EIF2S2, YME1L1, RNFT1, E2F5, EXPH5, IVNS1ABP, PODXL, RRAGD, HOPX,
ABLIM1, GPNMB, SLC47A1, CPE, RAB1A, EIF3M, MUC16, KIF1C, FGF9, SPRR2B, STAT1, PNN, OR7E14P, APOBEC3A, HSPA6, CA12, SPAG6, PRSS21, SRSF1, BIRC7, HACD3, LYPD3, NOP10, MYO1B, MALL,
HEBP2, SNAPC3, ITGA6, TCTA, SORT1, GALNT3, ITPR1, ME2, UBASH3A, CXCL11, STX7, SSX1, CAPN3, MARCHF7, MXI1, GDI2, IGLL1, APOA1, WT1, SLC6A14, KL, TLK2, RAB3GAP2, RNF125, STAG3,
STK26, PPL, SNHG14, UQCRFS1, GSTA4, TCL1A, CMAHP, TNFSF10, GLS, EGR1, CCN2, COL4A5, DNAJC12, MBOAT2, MAPK6, PKP2, DHX32, C21orf91, PRSS23, GNAI3, RUNX3, PPP1R15A, ANXA3, WAC, ADAM10,
MAGEA4, S100A14, MBD4, RNF7, NPM1, TPM4, NFE2, SLC16A6, HSD11B2, FOXE1, MAP3K2, NELFCD, CDK2AP1, HSP90AA1, PON3, CLDN3, SH3GLB1, BTBD3, AIM2, PRELID3B, FCER1A, CCL14, INAVA, ARF4

Decreased expression (249):
METRN, EIF5A, IL7R, WDR7, ADIRF, TFF3, LTBP2, G0S2, CFD, FBLN1, FIS1, ZBTB18, GPX2, TIMM17B, SPINK1, OLFM4, C1R, EEF1A2, ZNF423, FADS1, NEFH, TXNIP, COL14A1, GPX1, LPAR1,
ZCCHC24, MMD, CST3, AGR2, SERPINF1, NTRK2, PRPF4, CHRDL1, CTSK, PLAAT4, NLGN4X, MYH11, SRGN, DCXR, MT1E, MMP1, MT1X, MT1M, SRPX, TCN1, AREG, PTP4A2, SFRP4, RAPSN, SORBS1,
CD93, THBS4, NUDT11, CASP2, SLIT2, HSD11B1, STAT3, TBC1D9, APOD, MT1H, ANXA6, TMSB15A, HMGCS1, HNRNPL, SYBU, AXL, C1orf54, MSANTD2, C4BPA, PDGFRL, CHEK2, PENK, COL6A2, NBL1, PLTP,
TSPO, AKAP12, PRKDC, SELENOW, TOB1, STEAP3, OLFM1, ISYNA1, PTPRD, NTS, RPS4Y1, STT3A, CILP, SACS, AKR7A2, MDK, LPIN2, BBLN, PDE4A, IGF1, DIXDC1, KDSR, SPARCL1, NFIB, MAOA,
ICAM2, ZBTB20, LYN, TNFAIP2, GSPT2, PRPS2, WDTC1, LEPR, VAMP1, SLC4A4, STEAP1, WDR13, HMGB3, NANOG, SLC30A1, ISLR, PQBP1, SPON2, FKBP1B, LZTFL1, PTCH1, ERLIN2, GABARAPL1, CDKN1B, SMC1A,
CPT1A, DACT1, ADD3, RUNX1, ZNF264, BRD3, CYBA, SIDT2, FECH, GUSB, NNMT, AKAP7, THYN1, ITPR3, LEFTY1, REX1BD, CYRIA, IL1R1, ADO, QKI, CCNF, MT1HL1, PRDX2, TECR, TMT1A,
ADAM9, ETV5, LPGAT1, KCND3, KIAA0232, SEMA4C, IFI6, VWF, PDLIM4, MT1F, DEGS1, FLOT2, NCAPD3, NRIP3, DNAJB14, AFF1, RGS5, ZNF532, PLAT, SYNM, CACNA2D2, RAB29, SIGLEC15, CALCA, KIAA0930,
SCG5, SORD, F3, PLLP, CSRP1, GCHFR, GPX4, ANXA10, CFI, C3, GSDME, C7, ARHGEF40, ATG2A, HELLS, CSGALNACT1, VPS4B, TMEM47, BST2, GPM6B, TYROBP, CD9, DPYSL2, COX7A1, ALDH1A3,
SPRED2, DLG5, SMAD2, HADHA, TXNL1, NLRP2, HCLS1, PLSCR4, CDH1, EMILIN1, PRR5, CNTNAP2, RARRES1, TGFB1I1, FXYD3, GPR137B, ATP1A2, CARD10, FGL1, LTBP1, PPP3R1, PDE1A, DHCR24, FBP1, MFHAS1,
CFH, SEC24B, RTN1, CIAPIN1, ALCAM, KIF1A, EOGT, ELOVL6, MAPT, IFI30, ABCA2, JAG2, GAS1, CLEC11A, C2CD5, COLEC12, RLIG1, F12, CEP170, SLC20A1, PID1, TFPT, GBE1, NFAT5

Link: https://ncbi.nlm.nih.gov/gene/5669
